# AZD-8055_CHP-212

Organism: Homo sapiens
Source: Harmonizome dataset Tahoe Therapeutics Tahoe 100M Perturbation Atlas
Set type: drug perturbation
Association: gene-drug perturbation associations by differential expression of gene following drug perturbation
Measurement: gene expression by RNA-seq

AZD-8055 perturbation in CHP-212 cell line (Tahoe Therapeutics)

Increased expression (100):
- LSAMP (limbic system associated membrane protein)
- NRG1 (neuregulin 1)
- FMN1 (formin 1)
- VCL (vinculin)
- PTPRD (protein tyrosine phosphatase receptor type D)
- EXT1 (exostosin glycosyltransferase 1)
- LGR5 (leucine rich repeat containing G protein-coupled receptor 5)
- NALF1 (NALCN channel auxiliary factor 1)
- SYT1 (synaptotagmin 1)
- ZBTB20 (zinc finger and BTB domain containing 20)
- TLE4 (TLE family member 4, transcriptional corepressor)
- ANTXR1 (ANTXR cell adhesion molecule 1)
- MEIS2 (Meis homeobox 2)
- AKAP12 (A-kinase anchoring protein 12)
- TPST1 (tyrosylprotein sulfotransferase 1)
- KLHL13 (kelch like family member 13)
- BPTF (bromodomain PHD finger transcription factor)
- VMP1 (vacuole membrane protein 1)
- LRFN5 (leucine rich repeat and fibronectin type III domain containing 5)
- BCAS3 (BCAS3 microtubule associated cell migration factor)
- CPED1 (cadherin like and PC-esterase domain containing 1)
- SLIT2 (slit guidance ligand 2)
- TCF7L2 (transcription factor 7 like 2)
- PLAT (plasminogen activator, tissue type)
- SOS1 (SOS Ras/Rac guanine nucleotide exchange factor 1)
- NPAS2 (neuronal PAS domain protein 2)
- ZSWIM6 (zinc finger SWIM-type containing 6)
- FNDC3A (fibronectin type III domain containing 3A)
- SLITRK6 (SLIT and NTRK like family member 6)
- COL4A5 (collagen type IV alpha 5 chain)
- GBE1 (1,4-alpha-glucan branching enzyme 1)
- THSD4 (thrombospondin type 1 domain containing 4)
- LRBA (LPS responsive beige-like anchor protein)
- CDH10 (cadherin 10)
- HSP90AB1 (heat shock protein 90 alpha family class B member 1)
- PDE3A (phosphodiesterase 3A)
- FRMD4A (FERM domain containing 4A)
- DST (dystonin)
- PLPP1 (phospholipid phosphatase 1)
- GLCCI1 (glucocorticoid induced 1)
- RPTOR (regulatory associated protein of MTOR complex 1)
- ST6GALNAC3 (ST6 N-acetylgalactosaminide alpha-2,6-sialyltransferase 3)
- PTPRE (protein tyrosine phosphatase receptor type E)
- DNAH14 (dynein axonemal heavy chain 14)
- FNDC3B (fibronectin type III domain containing 3B)
- LINGO2 (leucine rich repeat and Ig domain containing 2)
- NREP (neuronal regeneration related protein)
- PRKCA (protein kinase C alpha)
- NFAT5 (nuclear factor of activated T cells 5)
- SIK2 (salt inducible kinase 2)
- CADM2 (cell adhesion molecule 2)
- MAPK10 (mitogen-activated protein kinase 10)
- HIVEP2 (HIVEP zinc finger 2)
- ADGRB3 (adhesion G protein-coupled receptor B3)
- CACNA2D1 (calcium voltage-gated channel auxiliary subunit alpha2delta 1)
- PTPRK (protein tyrosine phosphatase receptor type K)
- RBMS3 (RNA binding motif single stranded interacting protein 3)
- TRIO (trio Rho guanine nucleotide exchange factor)
- SMYD3 (SET and MYND domain containing 3)
- ARID5B (AT-rich interaction domain 5B)
- STAT3 (signal transducer and activator of transcription 3)
- TENM4 (teneurin transmembrane protein 4)
- STK38L (serine/threonine kinase 38 like)
- AUTS2 (activator of transcription and developmental regulator AUTS2)
- BICD1 (BICD cargo adaptor 1)
- RNF213 (ring finger protein 213)
- DPH6 (diphthamine biosynthesis 6)
- ADAMTS1 (ADAM metallopeptidase with thrombospondin type 1 motif 1)
- FHIT (fragile histidine triad diadenosine triphosphatase)
- ASCC3 (activating signal cointegrator 1 complex subunit 3)
- DGKH (diacylglycerol kinase eta)
- FAM107B (family with sequence similarity 107 member B)
- NBEA (neurobeachin)
- PLEKHA5 (pleckstrin homology domain containing A5)
- REV3L (REV3 like, DNA directed polymerase zeta catalytic subunit)
- GULP1 (GULP PTB domain containing engulfment adaptor 1)
- NPM1 (nucleophosmin 1)
- TCF12 (transcription factor 12)
- TAS2R14 (taste 2 receptor member 14)
- RAD51B (RAD51 paralog B)
- PBX1 (PBX homeobox 1)
- AEBP2 (AE binding protein 2)
- HSPA8 (heat shock protein family A (Hsp70) member 8)
- PDE10A (phosphodiesterase 10A)
- GREM2 (gremlin 2, DAN family BMP antagonist)
- COL4A2 (collagen type IV alpha 2 chain)
- N4BP2L2 (NEDD4 binding protein 2 like 2)
- KCNT2 (potassium sodium-activated channel subfamily T member 2)
- PCDH17 (protocadherin 17)
- CEMIP (cell migration inducing hyaluronidase 1)
- MYCN (MYCN proto-oncogene, bHLH transcription factor)
- ATRNL1 (attractin like 1)
- RASSF8 (Ras association domain family member 8)
- SDK1 (sidekick cell adhesion molecule 1)
- SDCCAG8 (SHH signaling and ciliogenesis regulator SDCCAG8)
- CLTC (clathrin heavy chain)
- RPS2 (ribosomal protein S2)
- IMMP2L (inner mitochondrial membrane peptidase subunit 2)
- NUFIP2 (nuclear FMR1 interacting protein 2)
- GPC5 (glypican 5)

Decreased expression (100):
VIM DDX1 PTMA GAPDH HSPA5 IGF2 TMSB10 WDR45B NPEPPS ANXA2 COL1A1 LMNA KDM3A HELZ S100A6 FTL RPLP1 RPL35A HMGB2 OGA SPAG9 WAC USP3 PTK2 RPL23
RBPJ KMT2E GARS1 CCND1 IER3 FOXK2 CDC27 RTN4 RIOK3 WSB1 MARCHF6 DSCAM AP3B1 MARCKS EPS8 QKI HMGA1 DTNA RPS6 NUCKS1 SLC25A36 KPNB1 RPS19 TAF1D RAB6A
RPL19 MAP3K2 DDIT4 LCORL UBE2O RAD21 RPS29 ATXN2L RPS27A RLF ACSL3 HNRNPH1 CALU ARF1 RPL34 MYOF HILPDA UBA6 USP15 PKM RPL36 P4HB SSBP2 TLK2 TUBB
NAP1L4 SCD ARID4B GOLGA4 S100A10 LPIN1 SEPTIN7 UBE2K NDRG1 PAN3 CBL ERO1A DYRK1A RPS24 MLLT10 PIK3C2A WDFY2 SMG7 ZNF292 PPM1D TXNRD1 MKLN1 SMARCE1 XPO1 IARS1
